Gene set: CPC006 VCAP 24H-BRD-K73261812-10.0
Species: Homo sapiens
Database: Enrichr library LINCS L1000 Chem Pert
Set type: genes differentially expressed after treatment with a drug or compound
Resource: https://clue.io/

Up-regulated or higher (78):
ABCA1 ABCD3 ACAA2 ACTG1 ACTL8 ADCY2 ADH5 ADRA2A AK2 AKT1 AOX1 AP2S1 AP3S2 APEH APMAP ARID5A ATP5MJ BRAP C2CD5 C5 CASP6 CBLL1 CCL25 CDC14A CDC14B
CDHR1 CDKN2D CEP72 CLEC11A COL8A2 CPA4 CREB1 CTF1 CYP2R1 CYP2W1 DCAF10 DNAJC6 EIF3M ERG ERLIN1 FKBP1A GRID2 GRIP2 GTF2E2 GTSE1 HLA-DRA HSD17B11 IGHM IGLV6-57 ITGB5
ITGBL1 JAK3 JUN KLHL26 LMF2 MNAT1 MVB12B NFX1 NHLRC2 NRIP2 PPARG PPFIBP2 PPIA PRKAG2 PTGDR RBM15B RFC5 RRP8 SKIC2 SMYD3 SNCA SORBS3 STX1A STXBP2 SYNGR3
THAP11 ULK2 ZSWIM1

Down-regulated or lower (99):
TARBP1, TRAM2, FRAT2, SACK1E, TGFBR2, TIMM17B, DBN1, CES3, HMGCR, DCAKD, ASGR2, KIFBP, CDC16, CDKL5, AMD1, DSG2, HGF, AKAP10, NOTCH1, STAT5B, EED, HROB, ANKRD36BP2, ALAD, DAXX,
ARL1, CDH18, LAGE3, GFI1B, ACTB, EIF4ENIF1, FN1, COL5A1, CIZ1, KIT, DDX27, PTPRC, GPX7, CDC14A, ARHGAP28, FXYD3, IMPG1, GTF2A1, CCND2, FUBP1, CLTA, GUCY1A2, FOLH1, DEGS1, CD47,
FRAT1, C2CD2, CBFA2T2, DUSP3, APOC4, CACYBP, ANKRD27, PSME2, ADCK2, CYP2C9, DNAJC9, DNAJC1, FERMT2, ADGRE3, P4HA2, GRK3, KIF14, CCL8, ALOX12B, EGFR, CREBL2, MSH6, GMNN, GABRG2, ARAP3,
CDK2, EIF3H, ADAM5, RNH1, FLJ11292, BABAM2, CHMP6, ACOT13, ALOX12, CIAPIN1, ELMO1, H2AC8, PSME1, ARHGAP26, CD86, CA12, ATP8B4, PLEKHH3, ADGRA2, ANKRD2, MYL9, ATP6V0A1, PIP4K2B, GMIP
